Strategy Pathogen Receptor-Pathogen-Derived Metabolite GSE115271 2
Mus musculus, Enrichr library RNAseq Automatic GEO Signatures Mouse

Study: GSE115271
Set type: genes differentially expressed between conditions of a GEO RNA-seq study

Up-regulated or higher (250):
Oasl1, Marchf5, Gbp9, Gm18445, Tagap, Iigp1c, Parp14, Ccl12, Irgm2, Sod2, Mxd1, Ifi203, Ube2l6, Glrx, Cd274, Parp10, Ccl7, Ifih1, Ccl9, Daxx, Epsti1, Mapkapk2, Gpr84, Ccdc25, Gbp7,
Ms4a6b, Nlrp3, Srgn, Arrdc4, H2-Q7, Ier3, Ifit2, Ripk2, Gm15280, Tor1aip2, Sbds, Pml, Mlkl, Pde4b, Rapgef2, Il6, Phf11d, Lgals9, Ifit1, Ifit3b, Trex1, Ccl2, Sp110, Oasl2, Pnp,
Mx1, Csf3, Cd69, Cx3cl1, Bcl2a1d, Sdc4, Myd88, Socs3, Rhbdf2, Slamf9, Ifi206, Nectin2, Gadd45b, Oas1g, Nmi, Sp100, Ifnb1, Irf1, Ehd1, Hck, Cxcl11, Gm12250, Slamf8, Abtb2, Mmp13,
Csf1, Junb, St3gal1, Irgm1, Rnf213, Phf11b, Saa3, Rgl1, Clec4e, Gch1, Ch25h, Ctsc, Stat2, Ms4a6c, Trim30c, Gbp4, Birc3, Lacc1, Xaf1, Cited2, Ifi211, Nfkbie, Jdp2, Tgtp2, Lgals3bp,
Ifit1bl1, Cd14, Herc6, RP24-560O24.2, Cd83, Oaf, Irf7, Cxcl1, Zup1, Vcam1, Il15, Traf1, Slfn9, Hcar2, Helz2, Rnf31, Pim1, Ptges, Iigp1, Zc3h12a, Cxcl2, Tnfaip3, Map3k8, Tapbp, Nos2,
Slc25a22, Icosl, Il1rn, Nfkbib, Trim30a, Ccl3, Lcp2, Socs1, Calhm6, Psme2, Igtp, Tap1, Samhd1, Katna1, Rassf4, Isg20, Ikbke, Nfkbiz, Ncoa7, Zbp1, Slc7a11, Cdkn1a, Trim21, Vasp, Cd40,
Stx11, Rigi, Mx2, Ifi213, Ebi3, Gbp3, Rtp4, Sp140, Ms4a4c, Fpr1, Dusp2, Slfn1, Parp12, Cmpk2, Clec5a, Eif2ak2, Cxcl9, Tnf, Ifi35, Ccl5, H2-T22, Irak2, Niban1, Tor3a, Ly6e,
Nfkb1, Dhx58, Usp18, Casp4, Tnfaip2, Mov10, Gbp5, Rsad2, C3, Arid5a, Rap2c, Parp9, Arl5c, Gbp6, Oas1a, Dusp5, Aoah, Ifi204, Bcl3, Mtmr14, Trafd1, Spsb1, Mmp14, Trim30d, Il2rg,
Ccl4, Kpna3, Tnip3, Slfn2, Il15ra, Stat1, Fas, Ccl22, Cflar, Nod1, Plaur, Jak2, Ifit3, Tnfrsf1b, Setdb2, Swap70, Slamf7, Ptgs2, Lhx2, Rnf19b, Csrnp1, Edn1, Dcp2, Nfkbia, Il12b,
Tnfsf9, Dtx3l, Il1a, Ifi47, Fcgr4, Slfn8, Cxcl10, Acod1, Icam1, Isg15, Ifi209, Bcl2a1a, Nfkb2, Slfn5, Gbp2, Ccrl2, Slc2a6, Rab11fip1, Crlf3, Peli1, Mndal, Il27, Cxcl16, Ifi205, Phf11a

Down-regulated or lower (250):
Lfng, Rtn4rl1, Iqce, Cerk, Ptchd1, Gab3, Chst12, Otulinl, Stk17b, Mast3, Fcrl1, Arhgap9, Slc17a5, Nav2, Abi3, Ldlrap1, Il6ra, Dgkz, S1pr1, Dtx4, Pkib, Arhgap45, Arhgap18, St8sia4, Prmt2ip,
H1f2, Uvrag, Tln2, Paox, Bmyc, Mavs, Gal3st2b, Appl2, Abtb1, AI467606, Slc26a11, Def6, Rnasel, Arhgap27, Ddx43, Cyb5r1, Slc37a2, Myadml2, Asb10, Crat, Mnt, Rcbtb2, Bub1b, Tspan14, Arhgap19,
6430548M08Rik, Galnt12, Dusp3, Snx24, Tlr13, Zdhhc14, Sirpa, Arl4c, Dnajb14, Lyl1, Fgd4, Sgsh, Plekhm1, Itgb3, Cebpa, Amz1, Engase, Rnf144b, Galc, Tbc1d8, Pacc1, Gpr160, Slc46a3, Stard9, Gpr157,
2900026A02Rik, B130006D01Rik, Inpp5d, Wwp1, Arhgap25, Gm11699, Lactb2, Tef, Rap2a, Kcnj2, Mamdc2, Nhlrc1, Gpcpd1, Nfic, Sort1, Gna12, Tcp11l2, Tmem154, Lhfpl2, Tmem273, Plxnb2, Adamts10, Mef2c, Rps6ka1, Gpr183,
Dkk2, Il16, Rab3il1, Sipa1, Hectd3, Il6st, Vsir, Pck2, Kcnk13, Sesn1, Dapk1, Hpgd, Bin2, Bhlhe41, Fmnl3, Susd3, Tnfaip8l2, Abcd2, Slco2b1, Cx3cr1, Nfatc2, Specc1, Mafb, P2rx7, Cracr2b,
Rbfa, Pomk, Rassf3, Ctns, Casp9, Plxdc1, Flcn, Cxcr4, Nfam1, B3gnt8, Impact, Map3k1, Rasa3, Tgfbr2, Ypel3, Pdxk, Eya4, Sash3, Rgl2, Aagab, Fli1, Slc43a2, Cytip, Tlr8, Mfsd11,
Rassf2, Dhrs3, Ncoa4, Epor, Snx8, Natd1, AC149090.1, Nbeal2, Peak1, Klc4, Gnpda1, Msh2, Zfp395, Sec14l1, Klhl38, Tpbgl, Gorasp1, Plekhh2, Fblim1, Wdr81, Hsd3b7, Stab1, Mical1, Gpr146, Ppfia4,
5031439G07Rik, Tctn3, Slc25a45, Adi1, Paqr7, Lpar6, Lair1, Traf3ip3, Trim65, Tent5c, Tmem86a, Fnbp1, Atp13a2, Myo7a, Myo1f, Cnr2, Nrp1, Rassf5, Cd300lb, Lpar5, Rab11fip5, Nrros, Scarb1, Apobec1, Hs1bp3,
Zfand4, Rxra, Zfp36l2, Prkch, Cd28, Ddi2, Ccdc125, St6gal1, Zfp781b, Tmem150b, Rex2, Rasgrp3, Tpra1, C130050O18Rik, Tfeb, Slc38a12, Msh6, Rasal3, GM20425, Irag2, Eepd1, Lrp1, Pofut4, Zbtb4, Snx30,
Mtss1, Atosa, Speg, Plekho1, Pald1, Gpr65, Ints6l, Fut7, Pitpnc1, Arl11, Abl1, Tmem37, Etl4, Rab7b, Pgcka1, Cd300a, Klhl6, Gdpd5, Slc40a1, Hip1, Pla2g15, Epb41, Cd84, Etv5, Wdr91
